# BRD-A55521341

Organism: Homo sapiens
Source: Harmonizome dataset LINCS L1000 CMAP Chemical Perturbation Consensus Signatures
Set type: small molecule perturbation
Association: gene-small molecule associations by differential expression of gene following small molecule perturbation
Measurement: gene expression by L1000 assay

Increased expression (19):
ELP1, RALB, APOL6, TGFB3, SLC7A4, PTCD3, GIGYF2, CYP21A2, ADAMTS6, PLPP1, SMAD5-AS1, SESN1, STEAP4, FAS, MTMR1, PREPL, GTF2I, NOD1, MAP3K2

Decreased expression (41):
- UBE2C (ubiquitin conjugating enzyme E2 C)
- TOP2A (DNA topoisomerase II alpha)
- SOX11 (SRY-box transcription factor 11)
- KIF15 (kinesin family member 15)
- EZH2 (enhancer of zeste 2 polycomb repressive complex 2 subunit)
- CENPF (centromere protein F)
- ATP2C2 (ATPase secretory pathway Ca2+ transporting 2)
- CEP170 (centrosomal protein 170)
- CDC20 (cell division cycle 20)
- GINS2 (GINS complex subunit 2)
- PIMREG (PICALM interacting mitotic regulator)
- MLLT11 (MLLT11 transcription factor 7 cofactor)
- NIPSNAP1 (nipsnap homolog 1)
- KIF11 (kinesin family member 11)
- BIRC5 (baculoviral IAP repeat containing 5)
- CAND2 (cullin associated and neddylation dissociated 2 (putative))
- SIGIRR (single Ig and TIR domain containing)
- PAFAH1B3 (platelet activating factor acetylhydrolase 1b catalytic subunit 3)
- ZNF667 (zinc finger protein 667)
- TUBB2B (tubulin beta 2B class IIb)
- DLG4 (discs large MAGUK scaffold protein 4)
- ADAMTS3 (ADAM metallopeptidase with thrombospondin type 1 motif 3)
- RGS17 (regulator of G protein signaling 17)
- CRMP1 (collapsin response mediator protein 1)
- BLVRA (biliverdin reductase A)
- STMN1 (stathmin 1)
- HMMR (hyaluronan mediated motility receptor)
- AGTPBP1 (ATP/GTP binding carboxypeptidase 1)
- EIF3F (eukaryotic translation initiation factor 3 subunit F)
- ANP32E (acidic nuclear phosphoprotein 32 family member E)
- DZIP1 (DAZ interacting zinc finger protein 1)
- SOX2 (SRY-box transcription factor 2)
- GADD45B (growth arrest and DNA damage inducible beta)
- SPATA7 (spermatogenesis associated 7)
- PLK1 (polo like kinase 1)
- MACROH2A2 (macroH2A.2 histone)
- TPX2 (TPX2 microtubule nucleation factor)
- RAB40B (RAB40B, member RAS oncogene family)
- ZBTB10 (zinc finger and BTB domain containing 10)
- TRPC1 (transient receptor potential cation channel subfamily C member 1)
- BLMH (bleomycin hydrolase)
